BRD-A25687296_-666_NPC_24.0_h_10.0_um
Homo sapiens, Harmonizome dataset LINCS L1000 CMAP Signatures of Differentially Expressed Genes for Small Molecules

Set type: small molecule perturbation
Association: gene-small molecule associations by differential expression of gene following small molecule perturbation
Measurement: gene expression by L1000 assay

Increased expression (120):
- CEP350 (centrosomal protein 350)
- MT1HL1 (metallothionein 1H like 1)
- MMP7 (matrix metallopeptidase 7)
- CLCA1 (chloride channel accessory 1)
- CHI3L1 (chitinase 3 like 1)
- MET (MET proto-oncogene, receptor tyrosine kinase)
- H1-2 (H1.2 linker histone, cluster member)
- 1060P11.3
- MT1E (metallothionein 1E)
- YY1AP1 (YY1 associated protein 1)
- CXCL14 (C-X-C motif chemokine ligand 14)
- ATP6V1A (ATPase H+ transporting V1 subunit A)
- BPTF (bromodomain PHD finger transcription factor)
- RCAN1 (regulator of calcineurin 1)
- ANKRD28 (ankyrin repeat domain 28)
- MOK (MOK protein kinase)
- SOX9 (SRY-box transcription factor 9)
- SATB2 (SATB homeobox 2)
- ARFGEF2 (ARF guanine nucleotide exchange factor 2)
- DDIT3 (DNA damage inducible transcript 3)
- GABBR2 (gamma-aminobutyric acid type B receptor subunit 2)
- PHIP (PHIP subunit of CUL4-Ring ligase complex)
- NET1 (neuroepithelial cell transforming 1)
- RASGRP1 (RAS guanyl releasing protein 1)
- VSNL1 (visinin like 1)
- H2BC12L (H2B clustered histone 12 like)
- GSE1 (Gse1 coiled-coil protein)
- MT1X (metallothionein 1X)
- MAP2K5 (mitogen-activated protein kinase kinase 5)
- H2BC5 (H2B clustered histone 5)
- KRT17 (keratin 17)
- HBP1 (HMG-box transcription factor 1)
- H2AC6 (H2A clustered histone 6)
- NEFM (neurofilament medium chain)
- SYNJ1 (synaptojanin 1)
- OLFM4 (olfactomedin 4)
- WNK1 (WNK lysine deficient protein kinase 1)
- TAOK3 (TAO kinase 3)
- DNM3 (dynamin 3)
- AKAP8L (A-kinase anchoring protein 8 like)
- MT1H (metallothionein 1H)
- UTP14A (UTP14A small subunit processome component)
- EPS8 (EGFR pathway substrate 8, signaling adaptor)
- SYT1 (synaptotagmin 1)
- AQP1 (aquaporin 1 (Colton blood group))
- WIF1 (Wnt inhibitory factor 1)
- H2BC12 (H2B clustered histone 12)
- MEF2C (myocyte enhancer factor 2C)
- DNAJC2 (DnaJ heat shock protein family (Hsp40) member C2)
- NEFL (neurofilament light chain)
- ELANE (elastase, neutrophil expressed)
- IFRD1 (interferon related developmental regulator 1)
- RBBP6 (RB binding protein 6, ubiquitin ligase)
- MT1G (metallothionein 1G)
- ZC3H15 (zinc finger CCCH-type containing 15)
- ATG3 (autophagy related 3)
- ARHGAP15 (Rho GTPase activating protein 15)
- OSBPL2 (oxysterol binding protein like 2)
- TOMM34 (translocase of outer mitochondrial membrane 34)
- VNN1 (vanin 1)
- EVI2A (ecotropic viral integration site 2A)
- AZU1 (azurocidin 1)
- CLEC2B (C-type lectin domain family 2 member B)
- CAPN1 (calpain 1)
- PDGFC (platelet derived growth factor C)
- NTRK2 (neurotrophic receptor tyrosine kinase 2)
- RELB (RELB proto-oncogene, NF-kB subunit)
- DNAJB2 (DnaJ heat shock protein family (Hsp40) member B2)
- PCLO (piccolo presynaptic cytomatrix protein)
- TKTL1 (transketolase like 1)
- NEDD4L (NEDD4 like E3 ubiquitin protein ligase)
- SLC39A8 (solute carrier family 39 member 8)
- FOXO4 (forkhead box O4)
- JMJD6 (jumonji domain containing 6, arginine demethylase and lysine hydroxylase)
- SMC4 (structural maintenance of chromosomes 4)
- DENND1B (DENN domain containing 1B)
- PDCD4 (programmed cell death 4)
- CLTB (clathrin light chain B)
- RB1CC1 (RB1 inducible coiled-coil 1)
- TXNIP (thioredoxin interacting protein)
- H2BC7 (H2B clustered histone 7)
- THUMPD2 (THUMP domain 2 tRNA and snRNA guanosine methyltransferase)
- RIOK3 (RIO kinase 3)
- RABGAP1L (RAB GTPase activating protein 1 like)
- PPP3CA (protein phosphatase 3 catalytic subunit alpha)
- NT5E (5'-nucleotidase ecto)
- MED13 (mediator complex subunit 13)
- CD55 (CD55 molecule (Cromer blood group))
- SIK3 (SIK family kinase 3)
- ANK3 (ankyrin 3)
- SV2B (synaptic vesicle glycoprotein 2B)
- PPP2R5A (protein phosphatase 2 regulatory subunit B'alpha)
- SNAP25 (synaptosome associated protein 25)
- LGALS4 (galectin 4)
- SPAG9 (sperm associated antigen 9)
- NMNAT2 (nicotinamide nucleotide adenylyltransferase 2)
- CNOT4 (CCR4-NOT transcription complex subunit 4)
- TERF2IP (TERF2 interacting protein)
- CLK4 (CDC like kinase 4)
- DUSP1 (dual specificity phosphatase 1)
- CTSG (cathepsin G)
- CHIC2 (cysteine rich hydrophobic domain 2)
- H2BC6 (H2B clustered histone 6)
- GLS (glutaminase)
- KYNU (kynureninase)
- PRRC2C (proline rich coiled-coil 2C)
- SRRM2 (serine/arginine repetitive matrix 2)
- SERPINA1 (serpin family A member 1)
- TPSAB1 (tryptase alpha/beta 1)
- EGR1 (early growth response 1)
- MT1F (metallothionein 1F)
- ST7 (suppression of tumorigenicity 7)
- ICAM1 (intercellular adhesion molecule 1)
- TPSB2 (tryptase beta 2)
- BBX (BBX high mobility group box domain containing)
- H2BC8 (H2B clustered histone 8)
- DNAJC12 (DnaJ heat shock protein family (Hsp40) member C12)
- ZFP36L2 (ZFP36 like 2 zinc finger CCCH-type)
- ATP2B1 (ATPase plasma membrane Ca2+ transporting 1)
- TSPAN7 (tetraspanin 7)

Decreased expression (182):
H2AZ2, CYP51A1, H2AZ1, DCTPP1, TYMS, MTHFD2, GINS1, TMEM97, SDC2, TUBB4B, HSPA8, NES, PEBP1, IDI1, MAT2A, GSDME, ZFP36L1, METRN, EPB41L3, CALU, SLC39A6, MFAP5, ENO1, IDO1, HNRNPA0,
IGFBP3, NAP1L1, HCLS1, PCNA, MRPL57, SQLE, JPT2, CD99, PRSS23, PRDX2, PARP1, TBC1D9, GPX1, ODC1, GDF15, EIF4EBP1, G3BP1, FDPS, AKR1A1, TMED9, ALDH1A1, FHL1, HSPA6, ZBED1, TBL1X,
UNG, RHOBTB1, SRSF5, BST2, CETN2, DNAJB1, FN1, NIPSNAP1, CALD1, GREM1, ASCL1, FSTL1, EBP, GOLM1, HILPDA, MCM5, ERG28, NDN, SRSF7, AUTS2, TNFAIP8, PGK1, ACLY, CD81, PSAP,
MSH6, SPARC, MRPL12, RPS11, TFDP1, INSIG1, NREP, RBP1, PTGIS, NSDHL, SEL1L3, GNPTAB, DOCK4, MARCKS, NUP62, AARS1, GPNMB, ZNF232, GINS2, SCD, LBR, ATP2B4, NCK2, MCM2, TSPAN6,
PXMP2, HMGCR, HSPD1, PDIA4, CDKN1A, VOPP1, TIMELESS, PUDP, GNS, ADH5, SNRNP25, TFRC, GALNT6, HBB, SLC16A3, SDF2L1, PAFAH1B3, EFS, PCLAF, LRIG1, FADS1, DAPK1, GPC4, MMP10, TUBB,
NME4, MCM6, SRP9, PALLD, TMEM230, TMSB15B, PGAM1, MARCKSL1, IDH2, RRM2, FEN1, FADS2, MCAM, STMN1, DCPH1, ADAM9, NETO2, CARHSP1, TSPAN13, GPR137B, ENO2, SACS, PRDX4, SNN, AK4,
IDH1, DHCR24, CALM1, RPL10, CDK2AP1, RBBP4, FDFT1, RALGDS, MMD, AGPAT5, RPA1, UCP2, HMGB3, F2R, MDK, SLC25A6, ARPP19, TUBB2B, MAGED1, LGMN, MSMO1, ZWINT, DES, TUBB3, DHCR7,
OAT, PDIA6, HMGCS1, ACKR3, NUP210, WWTR1, GRAMD4
